Gene list: GSK3A KD human GSE35200 sample 2706
Species: Homo sapiens
Database: Enrichr library Gene Perturbations from GEO
Study: GSE35200
Set type: genes differentially expressed after knockdown, knockout, mutation or overexpression of the named gene
Resource: http://www.ncbi.nlm.nih.gov/geo/

Up-regulated or higher (258):
CSTB BEX1 COX4I1 RPS24 CDKN1A APOC2 CES1 EIF4B ERP29 GOLGA8A CITED2 EIF3F HOXA9 RPL3 ANXA4 BMI1 COX7A2L RPS4Y1 TARS1 DPYSL2 LOC728672 UQCRB RPL10A RPL37 EIF3H
PHF10 RPL6 ASF1A LYN ATP5F1C DDX3Y CHI3L1 IGF2BP2 CAPG SAMHD1 IARS2 SNHG14 RPL29P5 AZU1 POP5 SDCBP EIF3K ZFR CCND3 EIF3G TPT1 SOCS2 H2BC12 RPL36 ATP5F1B
RPL8 MEF2C EIF3E MICAL1 ALDH2 PSME2 QARS ZMAT3 BUB3 ELF1 RPL3P7 ITGB2 SDC2 SCHIP1 PGLS CFD WDR26 RPL28 EVI2B RPL15 GDI2 RPL26P36 RPL13 FNTA CD53
JUND BTF3 RPL31P18 SEC11A TRIAP1 UBE2Q1 FTH1 GLIPR1 RPS4XP7 RPL10 COX6B1 MAN2B1 CCNB1IP1 RPS16 RAB13 CD93 SCNM1 ATXN10 NOTCH2NLA PBX3 PABPC1 RPS15 MRPS27 DACH1 GOLGA8EP
CHCHD7 RPL13A PLIN3 MEIS3 RPLP0P6 DECR1 NSA2 LMO2 UBA52 SNHG32 TNS3 UQCRFS1 RPS8 SATB1 EIF4A2 TASL PRPF8 PSAP ARPC3 RPL7A MORF4L1 EEF1A1 RPS4X HOXA10 RPL12
EEF1B2 SMC1B CCNG1 LGALS1 PDLIM1 RPL29 RPS12 PDCD6IPP2 CDK2AP1 TOMM20 WSB2 UFC1 FTH1P5 PYCARD PABPC4 IFITM2 CYFIP1 SLC25A6 SNURF AIF1 NAP1L1 HEXB SSR4 ANXA2 CSTA
GAS6 ARL6IP5 LST1 ZFP36 CDC50A PLEKHO1 RAN LIPA TRIM22 VIM LAMP5 RPS6 CD74 SESN1 TIMP1 IRF8 C1orf54 ISCU IGF2R RPL13AP6 RET RPS17 LYST NOP53 RPLP0
GLO1 RPL36A BIK HERC2P2 COMMD3 UBB RPS18 RPS9 RPLP1 S100A4 HLA-A S100A6 F3 CYBA IDH1 NDUFS2 NACA NBPF11 RUBCNL ASS1 C1QBP PYGL CX3CR1 RPL18A RPS23
LY86 HLA-DRB1 ICAM3 DHRS9 EIF4A1 SOBP ERBIN PECAM1 PJA2 TAF7 TCF25 RPS27L SH3BGRL EEF2 RPS20 EEF1G RNASE2 DDIT4 PTENP1 DYNLT1 LGALS3 EVL MACROH2A1 CMTM6 RPS29
SMYD3 SNX3 RPL4 GSN JARID2 S100A10 LAPTM4B FLT3 RNASE2CP CTSG UQCR11 RPS28P4 RPL21P119 RPL7 ADA2 TUBB6 EIF3L CCT3 ELANE GMFG SLC25A3 RPS10 RPS27 ITM2B HMGN3
GSTK1 PRKAR2B CD70 HERPUD1 TMSB10 PFKP RPL30 PABPC3

Down-regulated or lower (342):
ACAT1, ACTB, ACTG1, ACTR3, ADSL, ALDOA, ALOX5AP, ANP32B, ANXA1, APEX1, APIP, ARHGDIB, ARPC2, ATF4, ATOX1, ATP1B3, ATP5F1A, ATP5MC3, ATP5ME, ATP5MF, ATP5PB, ATP5PD, ATP5PF, ATP6V0B, AUP1,
B2M, B4GALT5, BASP1, BOLA2, BZW1P2, C3AR1, CALM2, CANX, CAT, CCL2, CCNA2, CCNI, CCT4, CCT7, CDC20, CDC45, CDK1, CDKN3, CENPU, CFL1, CIAO2B, CKS1B, CKS2, CNOT7, COCH,
CORO1A, COX17, COX6A1, COX7B, COX8A, COXFA4, CREG1, CSE1L, CST7, CYBB, CYCS, DCTPP1, DDX1, DDX39A, DEFA3, DEK, DHX15, DNAJC12, DNAJC2, DRG1, DTL, DUT, EBNA1BP2, EIF1AXP1, EIF3B,
EIF3CL, EIF3I, EIF4A3, EIF4EBP1, EIF4G2, ENO1, ENOPH1, ERGIC2, ERH, FABP5P2, FAU, FBL, FDFT1, FEN1, FTL, GAL, GAPDH, GBE1, GCSH, GGCT, GINS1, GLRX5, GMNN, GNG5, GRPEL1,
GSPT1, GSTP1, GYPC, H2AZ1, H3-3B, H4C3, HAT1, HDGF, HLA-B, HMGB1, HMGB2, HMGN1, HMGN2, HNRNPA2B1, HNRNPAB, HNRNPD, HNRNPR, HPRT1, HSD17B11, HSD17B12, HSP90AA1, HSPA8, HSPD1, HSPE1, IMPA2,
INTS13, IRAK1, KARS1, KPNA2, LBR, LDHA, LOC643287, LOC653972, LOC728900, LOC730107, LPL, LRRC59, LSM3, LSM6, LYZ, MAD2L1, MCM2, MCM3, MCM6, MCM7, MDH1, ME2, METTL9, MIF, MNDA,
MPHOSPH6, MPO, MRPL3, MRPS34, MS4A3, MSRB1, MT2A, MTHFD2, MYC, MYL12B, MZT2B, NAA15, NAA50, NARS1, NASP, NCF4, NCOA4, NDUFA6, NDUFAB1, NDUFB3, NDUFB4, NDUFC1, NDUFC2, NDUFS5, NDUFV2,
NHP2, NME1, NME1-NME2, NOL7, NPM1, NUCB2, NUCLEOLIN, NUTF2, NXT2, ODC1, P4HB, PAICS, PARK7, PCLAF, PCNA, PDCD6IP, PDHA1, PGK1, PHB2, PLAC8, PLEKHB2, POLE3, PPA1, PPIA, PPIH,
PPP1CA, PPP1R14B, PRDX4, PRG2, PRMT1, PRTN3, PSMA1, PSMA2, PSMA3, PSMA5, PSMA6, PSMA7, PSMB2, PSMB3, PSMB7, PSMC1, PSMC3, PSMD14, PSMD6, PSMG1, PSMG2, PSTPIP2, PTGES3, PTMA, PTP4A2,
PTTG1, RAB32, RAB5IF, RACGAP1, RAD23B, RALBP1, RAP1A, RBBP7, RBPJ, REXO2, RFC4, RHOA, RNF138, RPA3, RPL17, RPL23A, RPL36AL, RPL9, RPN1, RPN2, RPS26P25, RPS3A, RRM1, RRM2, RTN3,
RTN4, RUVBL2, S100A8, S100A9, SEC13, SEC61G, SEH1L, SERPINB2, SETP4, SLBP, SLC25A5, SLC43A3, SLC49A3, SMS, SNRNP25, SNRPB, SNRPD1, SNRPD2, SNRPD3, SNRPE, SNRPF, SNRPG, SOD1, SPCS2, SRGN,
SRM, SRP9, SRSF2, SRSF3, SSBP1, SSRP1, STK26, STRAP, SUMO2, SUMO2P3, SUPT16H, SUZ12, TAF15, TAGLN2, TALDO1, TARP, TENT5A, TESC, TFRC, TIMM13, TKT, TMA7, TMBIM6, TMEM123, TMEM258,
TMEM97, TMSB4X, TOP2A, TOPBP1, TPI1, TPX2, TRMT112, TRMT5, TUBA1B, TUBA1C, TUBB, TUBB4B, TXN, TXNDC5, TXNL1, TXNL4A, TYMS, U2AF1, UBC, UBE2C, UBE2D3, UBE2E1, UBE2M, UBE2S, UFD1,
UNG, UQCR10, UQCRC1, UQCRH, USP1, USP14, VAMP8, VAPA, VAT1, VBP1, VRK1, XAGE3, YBX1, YWHAB, YWHAH, YWHAQ, ZWINT
